CPC006 PC3 24H-ncgc00165289-01-0.35
Homo sapiens, Enrichr library LINCS L1000 Chem Pert

Set type: genes differentially expressed after treatment with a drug or compound
Resource: https://clue.io/

Up-regulated or higher (33):
- ACAN (aggrecan)
- ACSL5 (acyl-CoA synthetase long chain family member 5)
- ADRB3 (adrenoceptor beta 3)
- ANO1 (anoctamin 1)
- ANO2 (anoctamin 2)
- ANXA11 (annexin A11)
- ATP2A3 (ATPase sarcoplasmic/endoplasmic reticulum Ca2+ transporting 3)
- CCR1 (C-C motif chemokine receptor 1)
- CXCL9 (C-X-C motif chemokine ligand 9)
- EMC7 (ER membrane protein complex subunit 7)
- ERG (ETS transcription factor ERG)
- FBN1 (fibrillin 1)
- FBXL6 (F-box and leucine rich repeat protein 6)
- HLA-B (major histocompatibility complex, class I, B)
- HROB (homologous recombination factor with OB-fold)
- IMPG1 (interphotoreceptor matrix proteoglycan 1)
- OR7C1 (olfactory receptor family 7 subfamily C member 1)
- OXCT1 (3-oxoacid CoA-transferase 1)
- PCM1 (pericentriolar material 1)
- PHKB (phosphorylase kinase regulatory subunit beta)
- PIK3R3 (phosphoinositide-3-kinase regulatory subunit 3)
- RAD50 (RAD50 double strand break repair protein)
- RPN1 (ribophorin I)
- SMNDC1 (survival motor neuron domain containing 1)
- SMYD3 (SET and MYND domain containing 3)
- TAF1A (TATA-box binding protein associated factor, RNA polymerase I subunit A)
- TAFAZZIN (tafazzin, phospholipid-lysophospholipid transacylase)
- TCF7 (transcription factor 7)
- TFDP1 (transcription factor Dp-1)
- TGFB2 (transforming growth factor beta 2)
- TSKU (tsukushi, small leucine rich proteoglycan)
- VCAM1 (vascular cell adhesion molecule 1)
- ZNF512B (zinc finger protein 512B)

Down-regulated or lower (57):
ACTA1, ACTB, ADGRA2, ADGRE3, ALOX12, AMD1, ANO10, ASS1, ASTN1, ATF4, ATXN2L, BCL6, BNC2, CA4, CAB39, CASKIN2, CDC16, CDK4, CES3, CIAO1, CLN8, CLTC, CMKLR1, CNOT4, COPS8,
DDB1, DRD1, DUSP3, EIF4EBP1, EPHB2, ERO1A, FOLH1, FXYD3, FZD1, GADD45A, HDAC6, IL22RA1, KCND3, KIF14, LOC100170939, LSR, MELK, METTL4, MYL9, NOC2L, NRSN2, PAFAH1B3, PPAN, RPAP1, RUVBL1,
SMC4, SYPL1, TM9SF3, TOR1A, TSPAN3, WASHC3, ZNF132
